# XRK3F2_SW 1088

Organism: Homo sapiens
Source: Harmonizome dataset Tahoe Therapeutics Tahoe 100M Perturbation Atlas
Set type: drug perturbation
Association: gene-drug perturbation associations by differential expression of gene following drug perturbation
Measurement: gene expression by RNA-seq

XRK3F2 perturbation in SW 1088 cell line (Tahoe Therapeutics)

Increased expression (100):
- GAPDH (glyceraldehyde-3-phosphate dehydrogenase)
- TGFBI (transforming growth factor beta induced)
- HIP1 (huntingtin interacting protein 1)
- VIM (vimentin)
- CD44 (CD44 molecule (IN blood group))
- AHNAK (AHNAK nucleoprotein)
- IGFBP7 (insulin like growth factor binding protein 7)
- SOD2 (superoxide dismutase 2)
- ZBTB20 (zinc finger and BTB domain containing 20)
- BBS9 (Bardet-Biedl syndrome 9)
- UBC (ubiquitin C)
- KYNU (kynureninase)
- FTH1 (ferritin heavy chain 1)
- ERRFI1 (ERBB receptor feedback inhibitor 1)
- FNDC3B (fibronectin type III domain containing 3B)
- COL6A3 (collagen type VI alpha 3 chain)
- NR3C1 (nuclear receptor subfamily 3 group C member 1)
- AOPEP (aminopeptidase O (putative))
- ITGA2 (integrin subunit alpha 2)
- LPP (LIM domain containing preferred translocation partner in lipoma)
- CXCL8 (C-X-C motif chemokine ligand 8)
- EIF1 (eukaryotic translation initiation factor 1)
- THBS1 (thrombospondin 1)
- ANXA2 (annexin A2)
- RND3 (Rho family GTPase 3)
- MAP1B (microtubule associated protein 1B)
- RABGEF1 (RAB guanine nucleotide exchange factor 1)
- PRELID2 (PRELI domain containing 2)
- NRXN3 (neurexin 3)
- AHR (aryl hydrocarbon receptor)
- SEMA5A (semaphorin 5A)
- LDHA (lactate dehydrogenase A)
- FNIP1 (folliculin interacting protein 1)
- FN1 (fibronectin 1)
- SPTBN1 (spectrin beta, non-erythrocytic 1)
- ZKSCAN1 (zinc finger with KRAB and SCAN domains 1)
- TNS3 (tensin 3)
- HDAC9 (histone deacetylase 9)
- LRRFIP1 (LRR binding FLII interacting protein 1)
- UBR3 (ubiquitin protein ligase E3 component n-recognin 3)
- TOP2A (DNA topoisomerase II alpha)
- ZNF395 (zinc finger protein 395)
- IMMP2L (inner mitochondrial membrane peptidase subunit 2)
- H3-3B (H3.3 histone B)
- N4BP2L2 (NEDD4 binding protein 2 like 2)
- LAMC1 (laminin subunit gamma 1)
- ARL6IP1 (ARL6 interacting reticulophagy regulator 1)
- RALA (RAS like proto-oncogene A)
- ARID5B (AT-rich interaction domain 5B)
- HLA-A (major histocompatibility complex, class I, A)
- FMNL2 (formin like 2)
- ERC2 (ELKS/RAB6-interacting/CAST family member 2)
- PKM (pyruvate kinase M1/2)
- LOX (lysyl oxidase)
- CALD1 (caldesmon 1)
- AUTS2 (activator of transcription and developmental regulator AUTS2)
- RAPGEF2 (Rap guanine nucleotide exchange factor 2)
- SDC2 (syndecan 2)
- ARMC9 (armadillo repeat containing 9)
- ANTXR1 (ANTXR cell adhesion molecule 1)
- MYO9A (myosin IXA)
- STAG2 (STAG2 cohesin complex component)
- BCAS3 (BCAS3 microtubule associated cell migration factor)
- UBE2H (ubiquitin conjugating enzyme E2 H)
- ASH1L (ASH1 like histone lysine methyltransferase)
- GOLGB1 (golgin B1)
- PALM2AKAP2 (PALM2 and AKAP2 fusion)
- SLC5A3 (solute carrier family 5 member 3)
- AVL9 (AVL9 cell migration associated)
- LHFPL2 (LHFPL tetraspan subfamily member 2)
- CDK6 (cyclin dependent kinase 6)
- DNAAF9 (dynein axonemal assembly factor 9)
- FNDC3A (fibronectin type III domain containing 3A)
- ZC3HAV1 (zinc finger CCCH-type containing, antiviral 1)
- NFKBIZ (NFKB inhibitor zeta)
- SQSTM1 (sequestosome 1)
- SMG6 (SMG6 nonsense mediated mRNA decay factor)
- TXNIP (thioredoxin interacting protein)
- CUL4B (cullin 4B)
- HLA-B (major histocompatibility complex, class I, B)
- IL6ST (interleukin 6 cytokine family signal transducer)
- ANKRD36 (ankyrin repeat domain 36)
- RSRC1 (arginine and serine rich coiled-coil 1)
- CDH11 (cadherin 11)
- YWHAH (tyrosine 3-monooxygenase/tryptophan 5-monooxygenase activation protein eta)
- RPLP0 (ribosomal protein lateral stalk subunit P0)
- MARCHF6 (membrane associated ring-CH-type finger 6)
- RACK1 (receptor for activated C kinase 1)
- PMM2 (phosphomannomutase 2)
- P4HA2 (prolyl 4-hydroxylase subunit alpha 2)
- OPTN (optineurin)
- DKK3 (dickkopf Wnt signaling pathway inhibitor 3)
- SYNJ2 (synaptojanin 2)
- SMC5 (structural maintenance of chromosomes 5)
- PPP2R5C (protein phosphatase 2 regulatory subunit B'gamma)
- SSH1 (slingshot protein phosphatase 1)
- TAX1BP1 (Tax1 binding protein 1)
- TMED2 (transmembrane p24 trafficking protein 2)
- TLN1 (talin 1)
- SP100 (SP100 nuclear body protein)

Decreased expression (100):
IGFBP3 TMSB10 CDH13 SERPINE1 HSP90B1 TENT5A GBE1 SPARC WSB1 BIRC6 TRIO EFNA5 HYCC1 VEGFA NDRG1 PDIA4 GARS1 EGFR ASPH HNRNPA2B1 SEC24D AP3B1 TIMP3 LIMS1 IL6
LMNA RRBP1 PDE4D COL5A1 SPDYA POTEF HSPA5 DST PDIA6 COL6A1 SLC8A1 AFF3 VCL COL1A1 NBAS COG6 PTMA XPO1 GNAS ZMYND8 KMT2C TMEM158 EGR1 COL7A1 USP34
LMAN1 HM13 COL1A2 TRPC4AP SETD5 SEPTIN2 NAMPT USP37 SEC24A RASAL2 MAML3 FUS SUCO HIVEP3 APBB2 ADAM17 CTBP2 TOP1 YWHAG PDIA3 RBM25 MLEC IARS1 DDR2 COL5A2
SLC16A1 HILPDA NUP98 MCL1 HIPK2 COPA HLA-C ZFAND3 RBMS3 KCNMA1 SMYD3 FLNA LUC7L3 SPATS2L COL6A2 HERPUD1 NALF1 ARRDC3 GPBP1 RBM33 CADM1 TMEM263 XPO6 CREB3L1 TPM3
